Organism: Homo sapiens
Source: Enrichr library RummaGEO DrugPerturbations 2025
Set type: genes differentially expressed after treatment with a drug or compound
Resource: https://rummageo.com/

Up-regulated or higher (1592):
EGFL7, GLOD5, MIDN, PLIN2, FAXDC2, PRIMPOL, ARHGAP24, ARF4, RFESD, CPQ, ANXA4, TTR, GOLGA6L9, NEU4, TXNIP, SYAP1, CYP51A1, CD52, TRIM41, RAB13, VMA22, MAD2L1BP, KIAA0319L, MAN1A1, ZNF410,
CD58, ATG4D, HP1BP3, GPAA1, GUK1, XPR1, LMBR1L, PRDX2, IPO7, TRIB3, ERBIN, SLC39A4, REPIN1, TJP2, NUP62CL, PAIP2, ZNF276, SUOX, STX7, NBPF12, SLC4A2, WSB2, AFF4, DES, MPC2,
PTPN18, PKN3, H2AC25, MCOLN1, PIP4K2C, SLC25A21, SALL2, GOLGA2, SLC6A9, TMEM273, ADAMTSL5, LAPTM4A, CROCC, RORA, GOLGA4, SLC30A5, KIFC2, HERC1, CCNY, WARS1, ZNF197, RNASE1, SLC25A24, CD68, DENND5A,
ITM2A, PPP2R5A, ESYT1, ACKR1, TMBIM1, TIMP1, MIIP, KDM5C, DNAJB1, KLHDC8A, PIP5K1C, PLBD2, CTNNB1, NOSTRIN, PCSK5, KLF11, DDIT4, HTATIP2, NECAB1, SPTA1, EPHB4, PABIR3, HECTD3, ATF3, ZNF664,
KIF2C, SESN2, UBR4, BRD8, LRCH2, DSC3, DEDD2, DDHD2, CEMIP2, PFKFB2, ENGASE, MAF1, DENND4C, CCDC12, SERPINI1, CACNA1F, AGPAT4, CTSZ, USP20, CLASP2, ZBTB42, SPATA31A6, ATG4A, SRRM3, ATF7IP2,
ZNF473, PFKFB4, CTSL, SIDT2, ATP5IF1, RTL8A, CRTAP, BST2, PHF13, RETREG3, SEC14L1, LMNA, PYCR1, NPRL3, JUN, MAN2A2, FLOT1, CIB2, WDR13, PITRM1, HSPB3, FCGR2A, PRKCB, PHGDH, SLC1A5,
RANBP9, ZFP36L1, FTH1, MARK4, LDB2, RNF5, TRAF5, TAF7, ACD, LPIN2, SMPD1, FAM234A, ZDHHC13, RNASEH1, ITPKA, GP6, FGD6, CASTOR2, RENBP, TRIM24, FDFT1, PTPN12, USP47, LONP1, CBFA2T3,
GAS2L1, RAB11FIP4, GPR158, CUL4B, HOXC9, ZNF681, VEGFA, SPRY4, ANKRD11, RNFT2, COL6A5, IER5, GSTK1, APLNR, BCL2L2, THRB, IFITM1, ARFIP2, UFD1, TSPAN13, IQSEC1, USP32, SIRT5, PKP3, RERE,
KMT5C, LZTR1, CTNS, REEP6, CTTN, CPEB4, MARCHF6, TMEM63B, TEAD4, AFDN, PABPC1, ENSA, SLC13A3, CARS1, ATP7B, ADD1, CERCAM, EXT2, RIPK1, PDE4DIP, CALCOCO1, OR10Z1, MICALL1, RMC1, ERC2,
IFI30, MEAK7, SREBF1, LY6E, NUDT3, ST8SIA6, LDLRAP1, LGR4, MAP1LC3B, PPARD, POLR2L, R3HDM4, PRICKLE1, RSRP1, ARMCX1, MBD6, ZNF440, C6orf47, NAV1, CD2AP, TBL1X, TBC1D12, CCDC92, CYB5D2, HMCES,
UBAC1, GALNT12, EIF1, SLC35B4, GNB1L, CCNL2, AGK, ALDH2, DECR1, GULP1, COL18A1, METAP1, OGT, ST6GALNAC4, TUBB3, PXDN, CMBL, ACSM3, CAMKK1, EXOC4, CLCN2, CAPN7, CFH, S100A13, VPS54,
ZNF275, PCSK1N, CTNNA1, VWA5A, MXD1, GLRX2, STXBP5, MCRIP1, SLC10A3, PTHLH, PTTG1IP, HMX2, LOC102724560, WRNIP1, TMEM50A, BIRC2, PABPC4, RNF144A, AVPI1, CC2D1B, BCL11B, DNAJC9, CTNND1, MOV10, TGFBR3,
C8orf82, RWDD2A, MORN4, OR2AG2, PEA15, H2BC11, KIF13B, KDM6B, GLI4, MICALL2, THAP7, H2BC21, WNK4, KIFC3, TBC1D7, DNAJC6, EPC1, NBAS, LIF, SSX2IP, ACY1, NIT1, HSF1, ISOC1, ZNF518B,
TMSB10, MAPK1, KBTBD2, MAFA, OR52A1, WDTC1, TRIP10, KISS1R, MSL3, EMP3, PPP2R5B, QNG1, OCEL1, CA8, EPPK1, OPTN, PTK2B, NME6, CYTH2, GABARAPL1, ENDOD1, CREB3L2, GRINA, WASF2, NLK,
ITPRIP, STARD4, KBTBD8, ATP6V1B2, COPB1, PPOX, KLHL24, RASIP1, ASNS, GPAT3, PPP2R5C, TOR4A, ARHGAP18, ESPN, NEDD4, SEPTIN11, SAT2, FGFR3, PAXIP1, SERTAD3, UNC13D, PLEKHA3, FKBP8, ZNF451, FLNB,
UBE3C, BMP2K, MAGEA3, ZYG11B, MFN2, HAGH, CCND3, UBL4A, NAA11, ARHGAP6, TRIM38, LEMD2, CPPED1, SOCS2, ADAMTS14, KLF1, FLOT2, SNX8, ARL5B, UQCRQ, CCNDBP1, TCAIM, TPM1, KCTD20, SDC4,
AMPD3, NUDT4, VGF, MLLT11, BAIAP2, F2RL3, ASPH, GALE, ARIH2, FLNA, ARID3A, DYRK3, PAGE2, PSEN2, DVL1, DNAJC1, NEK9, GNA11, SMAD3, EPM2AIP1, CD63, FYN, ZC2HC1A, MYLIP, CDC42BPA,
RLF, ACACA, MCL1, LBX2, DCTN2, DHDH, ITGB5, LRP10, CELSR2, PIM2, CYB5R1, MARCHF8, VAMP3, MAPK8IP1, ZNF502, ZNF888, DIP2A, TYRO3, MVD, PIGH, ASAP3, SH3GL3, CCDC8, PLK3, SEMA4B,
PLEKHG2, TPST2, YOD1, NDN, ADGRL1, RNF141, H3C7, TNFAIP1, FAM131A, FMNL3, ASL, PUF60, IFT25, FZD9, ARID3B, FAM53C, NCAPG2, TEX11, CASS4, TET1, KIAA0232, ATP5F1C, PPIL2, CAPN2, TUBB2A,
MMUT, DMBX1, CHPF, PACS1, SPECC1, NHSL3, TGFBR1, MCAM, NUP214, VPS37C, ALAS2, BPGM, ERV3-1, FECH, RALB, METTL25B, ZFPM1, USP54, ACAA1, LRRFIP2, DMRTB1, ABI1, SPDYC, CLIP2, OR52D1,
DYNLT1, PTPRR, KIDINS220, H3C13, MAP4K4, ZC3HAV1, CSNK2B, RIMOC1, SFTPA2, ZFHX4, IP6K1, KLC3, DUSP3, MROH6, DDIT3, AP2A1, CCDC28B, TUBB, TUBB6, CRKL, SP8, MBOAT7, SQSTM1, SYT5, NOL4L,
RRM1, ISG20, ORAI3, GNS, CRYZ, PNMA1, MTFR1L, EGLN3, LOC102724023, PNCK, NRSN2, ESRRB, NPC1, AKT1S1, HSPA6, RELL2, SLC2A12, OBSCN, UBALD2, HOXB6, HOXC13, HSPA1A, CERS2, FAM50A, MYH10,
DNMT3B, TMT1A, H2AC4, NNMT, SIRT3, JAK2, TRAFD1, FBH1, CTSH, AKR1B10, TCAF1, SYNRG, CLIC4, TBPL1, BRIP1, RNF19A, TMEM219, GGPS1, MICU1, MGAT4B, IGSF22, LEPROT, PINK1, SCG3, PFDN5,
SYT3, PDE8A, IL10RA, CREM, TMEM98, GABARAP, SAMD8, CEP170B, STIL, LTBP4, ZDHHC14, DYNC2I1, SMAD5, DHCR7, STK40, CELF1, CAPN1, ETV1, PGGHG, NKTR, GSE1, POLR3GL, GNB2, STAT2, PLCD1,
ZNF746, AIFM2, EHBP1L1, ERAP1, NLRP1, CDPF1, CMC4, NAPRT, EIF2AK1, MMADHC, ZNF775, SLC35E2B, YPEL5, CCDC71L, USO1, ATG13, RAI14, UBE2L6, GPSM1, OR2AT4, ANO9, GMPPA, EIF3H, CDC34, SCN9A,
MLH1, SARS1, CYB561A3, LRRC75B, VIPR2, KCTD11, NBEAL2, ETF1, MTURN, MTPN, TUBA1A, IQSEC2, SLC25A25, PLOD3, AMFR, LMBRD1, C6orf89, ACOT13, ID3, GFPT1, MORF4L2, KCNH2, KIF5B, BBC3, RAB31,
XIRP1, CTR9, BCL2L1, VIM, KCNH5, QRICH2, EXOC2, DUSP12, TRIM54, CNOT10, SOAT2, FOXO3, KIF1C, ASH2L, DUSP10, H2AC11, MKRN1, MRPL40, OGA, ARPC1B, MAPK6, ANO1, PAEP, UGCG, RASA4B,
BLVRB, SIRT2, EPN1, MLXIP, ZNF521, TRMT2B, EIF4G2, NRDC, SIX5, RNF11, PHLDB1, C5orf15, FAM3A, PTPRN, SUSD1, AACS, STAT5A, VPS13B, OR2W3, RAB11A, PBX2, TBC1D3I, LYN, SNAP29, ABCC5,
ZFP92, BAZ2A, SBDS, ANKMY2, SLC25A37, FLCN, STX3, USP15, RHOG, ACAP3, UBP1, PRKAG1, DHCR24, KDM4B, NCAM2, GATD1, SGIP1, EIF1B, DACT3, ACP5, TANGO2, NDUFB2, MFSD12, PTGFRN, TMC6,
PRKAR2A, B4GALT3, HRC, SERPINB1, TSG101, TUBG1, CPOX, GRAP2, TAF9B, TMEM158, TTC32, DOCK9, GNL1, KIAA1143, PGAP2, HEXB, PLEKHH3, IGF1, ATP8B2, TMEM179, STMP1, CLCC1, CASP9, WASL, MADD,
PROC, NQO2, SDCBP, GARRE1, SSBP3, TMEM87B, NCR1, TDRKH, DLGAP4, TSPAN17, EZH2, ILK, TFPI, IGF2R, HBD, ABCA8, RB1CC1, TM7SF2, MOCS1, CFLAR, BEX2, CREB3L1, LONRF2, BIVM, MAP3K10,
EIF2S3, COX4I1, EVC, PLCG1, C2CD2L, SYNJ2, TNNI3, NT5DC2, GFI1B, SPHK1, TGM2, BAG3, CDHR1, CTSB, SNAP23, ZNF672, TMEM150A, ST3GAL5, RNASEH2A, ECM1, ZHX1, USP9X, S100A11, SNX33, TK1,
PPT2, POTEM, CLN8, ELAPOR2, EXOC3L4, HECTD4, ZC3H18, C19orf84, ABCA7, TPMT, CORO1B, FASTK, EXO1, ERMAP, MECOM, CTF1, RRAS2, SLC9D1, SQLE, MEF2C, AKR7A2, NPC2, MAP4, NBPF1, NUB1,
RHEB, ATG2A, ARPC1A, PCYT1A, SKIC3, PLEC, TJP1, LAMA5, ECE1, ITGB1, HDAC6, GYPC, NUCB1, YPEL4, DCAF10, CREG1, ZSWIM8, SETD2, MTCL2, SGK3, LDLR, AIDA, SMYD3, SPAG9, SVIP,
CDC25C, CCL26, TBL2, IDI1, DOK7, HPSE2, DCP2, APOBEC3B, ZBTB22, UBE2H, ZNF706, RFPL4A, BAG6, MOB3B, UAP1L1, KLF3, CLIC2, SH3BGRL2, HSDL2, RNF168, GIPC1, PLXNA1, SIRAL2, IFRD1, COQ4,
MARCKSL1, TAC3, ALDH16A1, SLC66A1, PNPLA2, ABHD16A, HINT3, SERPINH1, C5orf24, BSDC1, BCOR, NT5DC4, JUP, LYVE1, ARL15, CLCN6, CSRNP1, SACK1G, ARF5, HDDC3, CETN3, SLCO1A2, KCNJ15, CSAG2, PRNP,
HSPB1, IKZF4, AKR1C3, SBK3, PLXNA3, ZNF555, GATA1, ESYT2, BLVRA, TP53INP2, PIP4K2A, UBR5, COMT, MAGEA9B, CRAT, CCPG1, KLHL18, SLC2A1, FXYD5, HIRA, EPB41, TPM4, BTBD19, DSTYK, PEAR1,
SNX15, PARP12, FOXG1, SLC22A23, AGPAT1, ADAM17, RDH11, KLHL22, BCL6, DNASE1L1, CD151, GDPD5, ZNF619, MFGE8, JAK1, MINDY2, PHACTR1, DVL2, ZNF655, LLGL1, NUP43, H2AC6, CMAS, RAP1GAP, CHFR,
RBFOX2, CLSTN2, COPG2, ETV4, UNC13B, PLD3, RAD50, TMEM107, GALNT10, RLN3, TMEM116, LSR, AMBRA1, QPRT, SEC24C, UBR3, ZNF117, SLC38A2, RPS6KA3, PLA2G2C, LCMT2, PPIP5K2, LIMS1, RHOBTB3, PLPPR2,
PCBD1, BTG2, TOP6BL, GTF2H1, PGPEP1, CALB1, PTDSS2, AKR1C1, ICAM4, FURIN, SLC6A8, ANXA1, MUC1, UAP1, PDLIM5, STARD9, USP48, ACOT9, AP2B1, MTERF2, ANAPC16, PRP4K, SPATA32, GDI1, HSPA4,
PCSK9, RAB27A, ABHD14B, GATAD1, NRBP1, ACVR1, GDI2, EVA1B, CST3, SMC6, KDELR1, PSMC3, NAP1L4, HDHD3, RABGAP1L, SLC5A3, KCTD7, GLB1, SOX8, TMEM135, ANKS6, ZCCHC14, MAPK15, UROD, ACADS,
KSR1, SCAP, FUNDC2, PTBP3, SNCG, PHLDA2, TFR2, NANOS3, CHD1, PTPN1, PCOLCE, UBB, CKB, MFSD11, OXSR1, ALDOC, AJM1, HMGCS1, DHRS13, CTNNBIP1, MASTL, PICALM, GABRG3, WEE1, LASP1,
GALNT11, DGCR2, ZBTB38, TACR1, TOP1MT, LAMB1, CACNB1, TBC1D23, NABP1, FSCN1, HIGD1A, RPL9, ATP6V1F, STXBP1, DNHD1, LTBP3, STIM1, PRR29, OSBPL9, ARL8B, CYB561, SH3BP5, ABHD5, DLG5, GOLGA1,
NEDD4L, MYRF, FAM184A, NDST2, MPZL1, NR2F6, HSD3B7, KDELR3, MIB2, DMWD, NCS1, RNF145, ADCK1, PHETA1, C19orf81, FNIP1, TAC4, PSMD5, SH3D19, ATP6V0A1, PCDHGA3, ZFTRAF1, USP42, NGRN, TRAF4,
CDC45, SLC6A6, UBE2F, TMEM41B, DHFR, NECTIN2, SLC39A7, ABHD2, MAST3, CPNE7, RGL2, STAM, AKR1C2, UBE2D2, TANK, CSTB, NUTM2D, TOM1L2, PCED1B, TNXB, RIC8A, IDUA, SMIM29, PPP1R16A, GPANK1,
ENO2, EGR1, SERPINB6, MGST3, FN1, LTBR, TUBA1C, FOXO4, JMJD6, DUSP5, AREG, DHRS2, SEL1L3, HMX3, PI16, CAP1, SPATA2L, STX5, EMC3, KLHL36, YDJC, SH3GLB2, TEAD1, SMOC2, MSMO1,
TSPAN14, OAT, AP2M1, ABCB8, MED8, KMT5A, UBE2B, MMP24OS, SERPINF1, UQCC5, MPZ, TTC38, COMMD3-BMI1, H6PD, JUND, KDM3B, H2BC4, SMG6, ATAD2, ARHGAP1, CTDSP2, DCTN4, TRAPPC14, GABARAPL2, SSX2,
BRME1, FZD5, SLC35D2, TRPV2, TCF7L2, TADA3, MNMIP1, PI4K2A, SMAP2, ATN1, CERT1, PMM1, DDAH2, ZNF558, MUSK, TRIM44, BCL6B, PRMT2, MFN1, SPTLC2, MID1IP1, FRRS1, ZNF621, ZNF385A, LIPH,
HDAC5, RNF138, RHOH, CBX7, AXIN1, TMEM80, SPTBN2, OXLD1, SLC37A3, HMBS, PCMT1, RHCE, ACSS2, TNNT1, GTPBP2, PITX1, NAB2, TOR1B, SLC39A13, PGM3, PNMA8A, RHOC, ATG9A, INTS8, CENPN,
STAT5B, ZMYND8, HIP1R, PRKCQ, HSF4, CCDC32, CAPRIN1, LIMA1, ASIC4, SGK1, DAG1, SHC1, SMARCC1, INSIG1, ZNF280B, IER2, SH2B3, KANK2, SWI5, MROH5, CORO1C, PI4KA, EFR3A, DNPEP, ZNF74,
KDM7A, PHTF2, SGMS1, CDC14A, AMMECR1, ANXA2, CHML, MTHFR, MACO1, CISH, ZNF629, CT55, KIF3C, DUS4L-BCAP29, ZNF260, VASP, C1orf226, TGFB1, DYNC1I2, ADIPOR1, MVK, DNAJB6, CLCN3, HHEX, WHR1,
PAIP1, PPP1R26, MTREX, APOBEC3C, SEPTIN8, SLC25A1, KIF2A, GORASP1, CXCL11, CACFD1, EBAG9, HOXB5, CD69, TMEM140, KEL, DAB2, CRK, MC1R, VEGFB, ATP6V1D, ABRAXAS1, DPM2, GADD45A, PDCD6IP, SYNJ1,
NDUFB9, ANKRD37, YES1, RTN4, DIRAS3, BET1L, ANKRD33, TNFRSF1B, ANKRD9, DCAF6, RPS6KC1, NTRK1, PHLDA1, DNAJB4, PRKAB1, HBP1, CPEB1, LRWD1, ISYNA1, MINK1, FAM117A, PALS1, KHNYN, NR4A1, MTCH1,
AGRN, ZNF572, DTNBP1, WDR45, NBPF4, FDXR, GSTZ1, TMEM14C, MAPRE3, KRT10, RAB18, PTP4A3, SH3GL1, BHLHE40, NBR1, PLEKHA4, MMAB, SLC41A1, PROS1, HSPA1B, RNF14, SAMSN1, MED15, C1orf159, SEC22C,
HLTF, SIGIRR, KIF20B, CCNG1, GGT7, CCDC47, PPP1R15A, ACO1, SMAD6, CAPNS1, SEMA4C, IL6ST, ACRBP, N4BP3, RAB5A, SDF2, CD59, PTPN23, KCNH8, SPIRE2, PTP4A2, EEIG2, ZNF282, DVL3, MOB1B,
KLF6, VCL, EFHC1, STX12, SUN1, RIPOR3, GNE, B4GALNT1, SH3BGRL3, AGAP3, AAAS, SLC50A1, HEATR5B, UBE2L3, LRP12, BNIP3L, ZNF76, USP27X, SLC2A3, SAR1B, COLGALT2, TARS1, TNFRSF8, KIF13A, EPOR,
TMEM59, RING1, HMGCR, TAFA2, SSX4B, NIBAN2, ENY2, UNC45A, USP6NL, DHX29, WASHC2C, GRN, PLOD1, TMUB1, SSBP2, COL7A1, RNF10, TAF9, CFAP251, RAB9A, H2BC5, TFE3, METRN, PKN1, RNF187,
OR8G3, ABHD4, ARL4A, MARCHF3, NCOA1, TP53TG3F, ZER1, PSMA1, ENO3, ICAM2, TNFRSF12A, SHB, PRKCA, LAMB3, SNX9, BBLN, MCUR1, ZNF697, CARD6, FHDC1, RRAGC, ANKRA2, SLC30A10, SHISA5, CALU,
OPLAH, RNF19B, ITGAX, NUP205, CDK7, ADAM19, SERTAD1, ATOSB, GALP, CD55, PRPF38B, SLC38A1, PPM1F, ENTPD5, GAB2, NAB1, PPFIA3, WBP2, GPR137, PI4KB, SLC25A42, SHOX2, WDR37, PRDX5, REDIC1,
MDK, RAB11FIP1, SACK1A, CRY1, CDC27, REEP5, STX2, MCFD2, CDC42BPG, LPIN1, PER3, FBRS, LZTS2, MIMS2, ABO, DYSF, LTN1, ANO10, ESS2, BBS4, HIC2, TIMM17B, SRGAP2C, RPL14, CT47A12,
ATP6V1E1, SLC25A23, OTUD5, RBSN, VAT1, SLC3A2, HINT1, RTL10, LYSMD3, PRKAR2B, HSDL1, SCD, NAMPT, FNIP2, CMTM4, ABL1, C4orf33, NUDT16, CDC42SE1, TSKS, TMEM86A, COG4, STAU1, KIAA1191, ARG2,
ATP6V0D1, GPBP1, TFRC, SOCS1, CCDC136, BCL7C, MIA3, PNPLA8, ELP6, F2RL1, TRMT2A, PRX, GRIN2D, WASHC5, CYSTM1, KCNT2, RAPGEF2, TMEM214, EEF1D, NFE2, NUMBL, FAM177A1, SMARCAL1, MOB2, FOXL2,
CEP85L, CT45A8, NFATC1, FUCA2, VWDE, YWHAZ, DGCR6L, MICAL2, ELOVL6, ATP6V1C1, CELSR3, AGL, MON1A, ELP4, CLSTN3, DCHS2, SEC31A, STAT3, SLC12A4, P4HA2, ATP6AP1, ACCS, FASN, ADGRD1, MNT,
FCRLB, PSMD13, PCDHA4, PHF1, NHERF2, KIAA1586, LMBR1, MAST4, ADD2, SCARF1, IQGAP3, COMMD3, PHF21A, KRABD3, YIF1B, ADAM9, RBM41

Down-regulated or lower (477):
ABCB10, ABCE1, ACAD9, ACAP1, ACSL5, ACSS1, ADAM15, ADAP1, ADISSP, ADNP2, ADSL, AFG3L2, AHCY, AK2, ALDH18A1, ALDH3A2, ALG1, ALG3, ALYREF, ANAPC2, ANAPC5, ANKLE1, ANXA6, APLP2, APMAP,
ARCN1, ARHGAP45, ARHGDIA, ARMC6, ARMH3, ARPC2, ASMTL, ATG16L2, ATIC, ATP5F1B, ATPAF1, ATXN10, BABAM1, BID, BMF, BOLA2B, BORA, BRI3BP, BTBD7, BTN3A2, BUD13, BYSL, CALM1, CALR, CAMKK2,
CARD8, CARS2, CBR1, CCAR2, CCDC25, CCDC88B, CCNB1IP1, CCND2, CCR1, CCT3, CD244, CD33, CD4, CD44, CD47, CD82, CD83, CDC20, CDCA7, CDCA7L, CDK6, CDV3, CEACAM21, CENPM, CERK,
CHKA, CHRFAM7A, CHST12, CHTOP, CLN6, CMTM3, CMTM8, CNBP, COA4, COPS7B, COQ8A, CPNE1, CPSF2, CPT1A, CREB5, CRELD2, CSK, CTSC, CUTC, CXXC1, CYB5A, DCPS, DCXR, DDOST, DDTL,
DDX19B, DDX24, DDX27, DDX39A, DDX41, DDX49, DDX54, DEF6, DHODH, DHRS7, DHX37, DHX38, DIS3, DPAGT1, DPF2, DPH2, DPP3, DPP7, EIF3D, EIF4H, ELMO1, ELOB, ELP2, EPHX4, ERCC2,
ERCC5, EXOSC2, EXOSC5, EXOSC6, FAM162A, FAM32A, FARSA, FARSB, FBRSL1, FBXL19, FES, FGFBP3, FIBP, FKBP4, FMNL1, FSTL5, FTSJ3, FUT4, FUT7, G3BP1, GADD45B, GCLC, GDAP1, GEMIN4, GET3,
GINS1, GLYAT, GNAI2, GNPDA1, GNPTG, GPATCH4, GPR160, GRB2, GRWD1, GTF3A, GTF3C5, GYS1, HACD2, HACL2, HCST, HDHD5, HIF1AN, HIKESHI, HIRIP3, HNRNPA1, HNRNPL, HNRNPUL1, HOOK2, HOXA1, HOXA9,
HOXD11, HSH2D, HSPA8, HSPD1, ICAM3, IDH3B, IFITM2, IGF1R, IL2RG, IL6R, IMPACT, IQCB1, ISOC2, ITM2C, JMJD8, KAT14, KDM2A, KDM2B, KLHL6, KNOP1, L3MBTL2, LACC1, LAMC1, LAPTM5, LAS1L,
LCP2, LFNG, LIMD2, LMAN2, LMAN2L, LPCAT1, LPCAT2, LPXN, LRFN4, LRPAP1, LRRC45, LRRC58, LRRC8D, LTO1, LTV1, M6PR, MAEA, MAGED1, MAIP1, MAN2B1, MAP2K3, MATK, MCM7, MCRS1, MCTP2,
MDH1, METTL17, METTL26, MEX3C, MMP14, MMS19, MOGAT2, MPO, MRPL16, MRPL20, MRPL21, MRPL3, MRPL30, MRPL38, MRPL49, MRPL57, MRPS23, MRTO4, MSANTD4, MSH6, MSL2, MT2A, MTA1, MTA3, MTO1,
MTRR, MYO1F, NARS1, NARS2, NCLN, NCOA3, NDUFA10, NEK6, NHERF1, NIP7, NME3, NME8, NOG, NOL10, NOLC1, NOP16, NOP56, NOTCH2, NPDC1, NRN1, NTHL1, NUDT21, NXT2, OSBPL5, OSCAR,
OTUB1, OXA1L, PARP1, PCDH8, PCDHB11, PCNA, PDCD11, PDCD2L, PDF, PDHA1, PDZD2, PEBP1, PES1, PGAM4, PGK1, PHB1, PHGDH, PIK3AP1, PIK3R6, PKN1, PLA2G4A, PLCG2, PLD4, PLXND1, PMM2,
PNKD, PNO1, PNPT1, PODXL2, POFUT1, POLD1, POLD2, POLD3, POLDIP3, POLE3, POLR3H, PPAN-P2RY11, PPP3CA, PRDM13, PRDM8, PRDX3, PRKACB, PRKCD, PRPF19, PRPF31, PRPF6, PRPS1L1, PRR11, PSMB10, PSMD7,
PSME3, PTCD3, PTGES2, PTGR3, PTPN2, PTPN3, PTPN6, PUM3, PUS1, PXK, QTRT1, RAB5C, RAB5IF, RAB8A, RAI1, RAP1GDS1, RAVER2, RBBP8, RBFA, RBM4, RCC1, RCE1, RETN, REXO4, RFT1,
RFX8, RGS19, RNF138, RNF26, RPIA, RPL7L1, RPS19BP1, RPS3, RPS6KA1, RPUSD4, RRP12, RRS1, RSAD1, RUNX3, RUVBL1, RUVBL2, RXRA, S100A9, SEC11C, SETD7, SFXN4, SGF29, SH3BP1, SHKBP1, SHMT2,
SLC16A3, SLC19A1, SLC25A19, SLC25A21, SLC27A2, SLC29A1, SLC35F2, SLC38A10, SLC43A1, SLC66A2, SLC75A1, SLIRP, SLX1A, SMARCB1, SND1, SNRNP25, SNRPF, SNRPN, SNU13, SNX17, SORD, SPI1, SRGN, SRMS, SRPRB,
SRRT, SRSF2, SRSF6, SRSF7, SSNA1, STOML2, STX16, SYK, SYNGR1, TACC3, TAF1C, TARBP1, TASL, TBCB, TCOF1, TEDC1, TERF2, THAP11, THAP12, THAP4, THYN1, TIMM13, TIMM21, TM7SF3, TMC8,
TMED3, TMEM109, TMEM243, TMEM259, TMPO, TMX1, TNFAIP8, TNFRSF1A, TNK2, TPP2, TRA2B, TRAP1, TRMT61A, TSC22D3, TSPAN3, TTLL12, TUBB4B, TUFM, TWNK, U2AF2, UBR7, UBTD2, UBTF, UMPS, UNC93B1,
UNG, UQCC1, UQCRC2, URM1, USP32, UTP3, VAV1, VCP, VPS72, VTA1, WAPL, WAS, WDR3, WDR75, WIPF1, WWP2, XPNPEP1, YEATS2, YWHAH, ZBED4, ZDHHC6, ZMAT2, ZMYM2, ZNF107, ZNF416,
ZNF544, ZNRD2

Set: GSE201309 4 V 3 MATRINE HUMAN
Study: GSE201309
